Gene set: GSE186660 2 V 1 NICOTINE MOUSE
Species: Mus musculus
Database: Enrichr library RummaGEO DrugPerturbations 2025
Study: GSE186660
Set type: genes differentially expressed after treatment with a drug or compound
Resource: https://rummageo.com/

Up-regulated or higher (1001):
Abcb5, Dcc, Abhd12b, Abhd6, Acadm, Acot9, Acox2, Acp6, Acsl4, Actb, Actr10, Actr6, Adam17, Adi1, Agl, Agpat5, Ak6, Ak7, Ak9, Akap10, Aktip, Aldh1a3, Allc, Alpk2, Als2,
Anapc10, Anapc16, Ankrd10, Ano9, Antxr1, Apex1, Apoo, Aprt, Aqp9, Arap2, Arcn1, Arhgap18, Arhgap39, Arhgef2, Arhgef3, Arhgef4, Arhgef40, Arl3, Arl8b, Arpc5l, Atad2b, Atf1, Atg12, Atg14, Atp1b3,
Atp5f1c, Atp5pb, Atp6v0e2, Atp6v1e1, Atpsckmt, Atraid, Atrip, Aurka, Aurkc, Avl9, Azin1, B4galt7, Bbs5, Bcap31, Bcas2, Bcas3, Bcat1, Bcat2, Bcl2l14, Bhmt, Bicd1, Bid, Birc5, Bmpr2, Bnip3,
Bnip3l, Brix1, Brk1, Brms1l, Btbd7, Btf3, Btrc, Bud31, Bzw1, C1d, Cacybp, Calcoco2, Capza2, Card14, Cask, Cav2, Cbx3, Ccar1, Ccdc117, Ccdc124, Ccdc126, Ccdc163, Ccdc40, Ccdc43, Ccdc62,
Ccdc63, Cchcr1, Ccnb1, Ccne1, Ccne2, Ccnt1, Cct6a, Cct8, Cd24a, Cd28, Cd300a, Cd320, Cd53, Cd63, Cd84, Cd9, Cdc42, Cdk1, Cdk2ap1, Cdk7, Cdkl4, Cenpa, Cenpn, Cep89, Cers2,
Cfap251, Cfdp1, Cfl1, Cfl2, Cflar, Chac1, Chchd2, Chek2, Chka, Chordc1, Chpt1, Chrac1, Chrna1, Chst10, Ciart, Cited1, Cks1b, Cks2, Clhc1, Clk1, Clns1a, Clpx, Clybl, Cnbp, Cnmd,
Cnot8, Coa7, Commd7, Comt, Cops4, Copz1, Cox14, Cplane2, Cpox, Crbn, Crebrf, Cript, Cse1l, Cst7, Ctdspl2, Cth, Cthrc1, Ctnnal1, Ctsc, Ctsl, Cul1, Cul5, Cul9, Cux2, Cxcr2,
Cyb5a, Cyp4x1, Dact1, Dazap2, Dcaf13, Dct, Ddx3x, Ddx5, Dennd10, Dennd5b, Depdc7, Dgka, Dhdh, Dhtkd1, Dhx16, Dhx57, Diablo, Dimt1, Dio1, Dlg1, Dlg4, Dnaaf1, Dnaja1, Dnajb14, Dnajb6,
Dnajb9, Dnajc11, Dnajc15, Dock9, Dpep2, Dppa2, Dppa3, Dppa4, Dppa5a, Drc4, Dsn1, Dstn, Dtnb, Dusp12, Dusp23, Dusp26, Dync2i2, Eapp, Ect2, Eef1akmt3, Eef1e1, Efcc1, Efhd1, Efna1, Eif2b1,
Eif2b3, Eif2s1, Eif2s2, Eif3e, Eif3g, Eif3h, Eif3i, Eif3k, Eif3m, Eif4a1, Eif4a3, Eif4e, Eif4ebp1, Eif5a, Eif6, Ell3, Eloa, Eloc, Elof1, Elp5, Emc2, Emc4, Emg1, Enah, Enpp3,
Entpd3, Erh, Ero1b, Esco1, Esco2, Esyt1, Evi5, Exd1, Exoc3l, Exosc7, Fam161b, Fam187b, Fam193a, Fam32a, Fancd2os, Fancl, Fau, Faxdc2, Fbxo15, Fbxo5, Fbxo8, Fbxw2, Fcf1, Fdft1, Fkbp3,
Folr1, Foxr1, FTL, Fut9, G3bp2, Gabarapl2, Gca, Gch1, Gcn1, Gcnt2, Gcsh, Gemin2, Ggps1, Ghitm, Gid4, Gjc3, Gk5, Glb1, Glrx3, Gmeb1, Gmnn, Gnat1, Gnl3, Gnpnat1, Golga7,
Golm2, Gon7, Gpalpp1, Gpat3, Gpd1l, Gpn1, Gpn3, Gpr137b, Gps2, Gpx1, Grb2, Grhl2, Grm2, Grpel1, Gskip, Gsto1, Gtf2a1, Gtf2e2, Gtf2f2, Gtf2h5, Gtpbp4, H2az1, H3-3A, H3-3B, Harbi1,
Haus3, Hax1, Hbp1, Hdac1, Hes1, Hexb, Hexim1, Hikeshi, Hlcs, Hmgb1, Hmgb3, Hnrnpa2b1, Hnrnpc, Hnrnpk, Hook2, Hprt1, Hsd17b14, Hsh2d, Hspa12b, Icam1, Idh1, Idh3g, Iffo1, IFI27L2, Igfbp4,
Iho1, Ikbkg, Il33, Impact, Impdh2, Ing4, Inpp5f, Rif1, Ipo7, Iqub, Irag2, Irak1, Ist1, Itch, Itgav, Jmy, Jpt1, Jtb, Kank4, Kat8, Kbtbd8, Kcnk4, Kctd3, Kdm5a, Khsrp,
Kif18a, Kif23, Kif24, Kif3c, Klf17, Klf2, Klhdc8b, Klhl24, Kpna1, Kpna2, Kremen2, Krit1, Kxd1, Lamp2, Larp4, Lctl, Ldhb, Ldlrad4, Lepr, Letmd1, Lgals8, Lgi1, Lhfpl4, Lhfpl5, Lifr,
Limch1, Limk2, Lin52, Llph, Lrp5, Lrr1, Lrrc2, Lrrc42, Lrrc57, Lrrc58, Lrrc75a, Lsm8, Ltap1, Lypd1, Lypla1, Lyrm1, Lztr1, Macir, Mad2l1, Mad2l1bp, Mad2l2, Mak16, Map1lc3b, Map3k5, Map4,
Gck, Mat2a, Mat2b, Mblac2, Mdh2, Meaf6, Med10, Med27, Med4, Med6, Med9, Mei4, Memo1, Mettl3, Mettl5, Mfsd11, Mgme1, Mier1, Mier3, Mindy1, Mis18a, Mkrn1, Mob1b, Mob4, Morc4,
Mospd1, Mpc1, Mphosph6, Mpv17l, Mrpl15, Mrpl22, Mrps18a, Mrps18b, Msl3, Msln, Msmo1, Mtch2, Mtf2, Mtg2, Mtres1, Myef2, Mylpf, Mysm1, Mzt1, Naa20, Naca, Nanos1, Ndn, Nedd1, Nedd4,
Nemp1, Neu3, Nfyb, Nhp2, Nifk, Nip7, Nipal1, Nlrc3, Nmnat1, Noa1, Nol4l, Nolc1, Nop16, Noto, Notum, Npc2, Npl, Npm1, Nr0b1, Nr1d2, Nr6a1, Nrip2, Nsmce2, Nsmce4a, Nsun7,
Nt5c3b, Nub1, Nudcd2, Nudt14, Nup35, Nup43, Nup62cl, Nupr1, Nutf2, Nxnl2, Oaz1, Ociad1, Ocm, Odad4, Oga, Ola1, Omd, Or10c1, Id3, Orc4, Orc6, Oser1, Otub1, Otud6b, Ovol1,
Ovol2, P2rx4, P3h3, Pa2g4, Padi6, Pafah1b2, Paip2, Pank3, Papola, Parvb, Pbk, Pcgf1, Pcgf2, Pcgf5, Pcgf6, Pcmt1, Pcsk2, Pdcd10, Pdcd6, Pde6g, Pde6h, Pdhb, Pdp2, Pdrg1, Pdxk,
Pdzd11, Pdzd2, Pemt, Pex16, Phf5a, Phkg1, Phyh, Phykpl, Pi16, Pigl, Pigp, Pigx, Pik3ap1, Pilra, Pip4p2, Pitpnb, Pknox1, Plcd3, Plcd4, Plekha3, Plk4, Plppr5, Pmm1, Pmm2, Pnma8c,
Pno1, Pnp, Pnpla8, Pola1, Pola2, Pold3, Pole4, Polg2, Rpa2, Polr1c, Polr2b, Polr2d, Polr2h, Polr2l, Polr3g, Pou2af1, Pou6f1, Ppat, Ppia, Ppip5k1, Ppm1a, Ppm1k, Ppp1r16b, Ppp1r2, Ppp6c,
Pqbp1, Prc1, Prdx3, Prdx5, Prkaa1, Prkn, Prodh2, Prps1, Prr13, Psat1, Psma1, Psma2, Psma3, Psma4, Psma5, Psma6, Psma7, Psmb2, Psmb7, Psmc2, Psmc4, Psmc6, Psmd11, Ptcra, Ptges3,
Ptk2, Ptp4a1, Ptpn2, Ptpn22, Pttg1ip, Qsox1, R3hdm1, Rab11a, Rab20, Rab2b, Rab33b, Rab39a, Rab3gap1, Rab5a, Rack1, Rad17, Ramac, Ranbp1, Rap1a, Rars1, Rb1cc1, Rbbp7, Rbbp8, Rbm3, Rbms2,
Rbpj, Rcl1, Rdm1, Renbp, Rep15, Retn, Rftn1, Rgs11, Rgs2, Rheb, Rhebl1, Rhoa, Rhpn2, Rimklb, Rin1, Ripply3, Rmc1, Rmi2, Rmnd5b, Rmp24, Rnaseh2b, Rnf125, Zfp36, Rnf181, Rnf207,
Rnf4, Sag, Rnf7, Rnft1, Rnmt, Rpf1, Rpf2, Rpl14, Rpl15, Rpl17, Rpl19, Rpl21, Rpl24, Rpl32, Rpl35, Rpl36al, Rpl37a, Rpl38, Rpl39, Rpl4, Rpl41, Rpl5, Rpl6, Rpl7, Rpl7l1, Rplp0,
Rpn2, Rpp30, Rprd1a, Rps11, Rps19, Rps24, Rps25, Rps27a, Rps29, Rps3, Rps3a1, Rps4x, Rps6, Rps7, Rrm2, Rrn3, Rrp15, Rsl1d1, Rsl24d1, Rtp3, Rusc1, Rwdd1, S100a3, Sack1a, Sall4,
Samd15, Sar1b, Sco2, Scyl3, Sdr39u1, Sec11a, Sec24a, Seh1l, Selplg, Septin3, Serinc1, Spic, Set, Setd2, Setd4, Sez6l2, Sfr1, Sfxn4, Sgf29, Sgk1, Sgk3, Shbg, Shcbp1, Shld3, Siglec1,
Sipa1l3, Sir2l1, Skic8, Skp1, Skp2, Slamf1, Slbp, Slc12a2, Slc13a4, Rfc1, Slc19a3, Slc22a13, Slc22a17, Slc23a2, Slc25a17, Slc25a23, Slc25a3, Slc25a5, Slc26a1, Slc27a5, Slc35d2, Slc35e3, Slc37a1, Slc39a2, Slc3a2,
Slc72a1, Slco4c1, Smim40, Smim7, Sms, Smu1, Snap23, Snapc5, Snf8, Snrnp70, Snrpa1, Snrpe, Snrpn, Snu13, Snupn, Snx16, Snx3, Snx6, Socs3, Sord, Sox15, Spata25, Spesp1, Spopl, Sptssa,
Srebf2, Srp9, Srpk1, Srsf10, Srsf3, Srsf5, Srsf7, Ssna1, Ssu72, Stab1, Stag2, Stard4, Stk33, Stmn1, Stmn3, Stox1, Stx19, Sugt1, Sumo1, Sumo2, Sumo3, Supt4a, Supt7l, Surf2, Swt1,
Syap1, Syf2, Sync, Syncrip, Tacr3, Taf12, Taf13, Taf9, Taldo1, Tango2, Taok1, Tars3, Tatdn1, Tax1bp3, Tbc1d12, Tbc1d15, Tbp, Tc2n, Tent2, Tent4b, Terf1, Tex30, Tfb2m, Tfg, Tfrc,
Them4, Thoc1, Thoc7, Tigar, Timcc, Timm17a, Timm22, Timm8a1, Tipin, Tiprl, Tlcd1, Tlcd4, Tma16, Tma7, Tmed5, Tmem120b, Tmem150c, Tmem192, Tmem245, Tmem267, Tmem278, Tmem41b, Tmem50b, Tmem59, Tmem68,
Tmem80, Tmigd1, Tnfrsf10b, Tnfrsf17, Tnfsf10, Tnfsf12, Tnfsf13b, Tnks2, Tnpo1, Tomm20, Tomm22, Tomm5, Topbp1, Tor2a, Tpd52, Tpd52l2, Tra2b, Traf2, Trappc13, Trappc4, Triap1, Trib3, Trim6, Trir, Trmo,
Trnt1, Trp53inp1, Trpc4ap, Trpm2, Trpv2, Tspan1, Tspan33, Tspan4, Tsr2, Ttc1, Ttc33, Tulp3, Txlng, Txndc9, Txnl4a, Tyk2, Tyms, Uap1, Uba2, Ube2b, Ube2c, Ube2d3, Ube2g1, Ube2l3, Ube2v2,
Ube2w, Ubtfl1, Uchl5, Ufc1, Ufd1, Unc13d, Usp1, Usp14, Usp29, Usp33, Usp37, Utp11, Utp4, Vamp3, Vbp1, Vdac3, Vhl, Vmp1, Vnn1, Vpreb3, Vps33b, Vps37a, Vrk1, Vtn, Vwce,
Wars2, Washc4, Wdcp, Wdr12, Wdr35, Wdr43, Wdr45, Wdr45b, Wdr47, Wdr5, Wdr70, Wdr77, Wnk3, Wsb1, Wtap, Xaf1, Xkr9, YAE1, Yeats2, Yipf4, Ypel2, Ypel5, Ythdc1, Ywhae, Ywhaq,
Zan, Zbtb10, Zbtb11, Zbtb35, Zbtb37, Zbtb45, Zbtb8os, Zc3h12a, Zc3h12c, Zc3hc1, Zfat, Zfp143, Zfp207, Zfp277, Zfp296, Zfp410, Zfp655, Zfp706, Zfp821, ZNF3, ZNF605, Znhit3, Znhit6, Zscan2, Zzz3

Down-regulated or lower (762):
2510039O18Rik, Abca2, Abcb6, Abcd4, Abcg2, Abhd12, Abhd17a, Acad9, Aco1, Aco2, Acsl6, Actn4, Acvr2b, Adam15, Adam23, Adck5, Adgra3, Adgre5, ADH1C, Adora1, Adpgk, Agbl5, Agpat3, Aifm1, Aifm2,
Ak2, Akap7, Alad, Aldh1l1, Aldh4a1, Aldh9a1, Alg5, Amdhd2, Anapc2, Ank, Ankrd11, Anxa6, Ap3d1, Apbb1, Apeh, Aplp2, Apoc1, Aqp8, Arhgap22, Arhgap9, Arhgef1, Arid5b, Arl2, Atp13a1, Atp2b4,
Atp5mc2, Atp5mc3, Atp5mf, Azin2, B3galnt1, B3gnt5, B4galnt3, B4galt1, B4galt5, Bace1, Bag6, Bcl9l, Bcr, Bin1, Bivm, Bltp2, Blvra, Bola1, Bola3, Bptf, Brat1, Btbd1, Btbd8, Btn1a1, Cactin,
Calr, Camkk2, Cant1, Capn2, Capns1, Carhsp1, Carmil1, Casp7, Cblb, Ccdc134, Ccdc160, Ccdc22, Ccdc34, Ccdc6, Ccni, Cdc34, Cdc42ep5, Cdcp1, Cds2, Cela2a, Cemip2, Cep164, Chchd7, Chd4, Chd6,
Chd7, Chd8, Ciao2b, Cib2, Cidea, Cldn7, Clic1, Clic4, Clptm1, Cluh, Cmc1, Cmtr1, Cnpy2, Coa6, Col4a1, Col4a2, Col7a1, Colgalt1, Commd4, Copg1, Cox17, Coxfa4, Cpne8, Cpsf1, Cpt2,
Creg1, Creld2, Crip1, Crtc2, Crym, Cryz, Csf3r, Csnk1g2, Csnk2a2, Ctbp2, Ctdsp2, Cyb5r3, Dab2ip, Dag1, Dapp1, Daxx, Dbi, Dcaf15, Dcaf8, Dcp1b, Dctn1, Ddost, Ddx24, Ddx46, Dgat1,
Dhcr24, Dhx38, Diaph1, Dip2a, Dipk1b, Dlat, Dlst, Dmkn, Dnajb11, Dnajb4, Dnajc1, Dnajc19, Dnajc25, Dnajc3, Dnase1l3, Dnase2a, Dok4, Dpm3, Dpp3, Dpp9, Dpysl4, Drap1, Dsc2, Dsg2, Dspp,
Dync1h1, Ears2, Edem1, Efcab10, Efhd2, Efnb2, Egfl6, Egfl7, Eif3b, Elovl7, Emc10, Enpep, Entpd1, Eomes, Epb41, Epb41l1, Epb41l2, Epb41l4b, Epcam, Epha4, Ephb3, Ephb6, Epn1, Epop, Erbb2,
Erbb3, Erp29, Esyt3, Eva1b, Extl3, Ezr, Fabp5, Fam133b, Fam162a, Fam193b, Fank1, Fbh1, Fbln1, Fbln5, Fbxo21, Fbxo7, Fbxw5, Fbxw7, Fgfrl1, fh, Fhod1, Fip1l1, Fkbp11, Fkbp2, Fkbp4,
Fmnl2, Fmnl3, Fndc3a, Foxk1, Foxo1, Frk, Fscn1, Fuca2, Fxyd5, Fzr1, Gaa, Gab2, Gak, Ganab, Gapdh, Gask1b, Gata3, Gatad1, Gbf1, Gcnt1, Gdi1, Ggnbp2, Galt, Ghdc, Gja4,
Gjb3, Gjb4, Gjb5, Glg1, Glrx, Glyr1, Gmfg, Gmppa, Gna13, Gnb2, Gng10, Gnpat, Gnpda1, Golga4, Golgb1, Gon4l, Got2, Gpa33, Grk2, Gss, Gtf2ird1, Gtpbp1, Gucd1, Gulp1, H3c13,
Hacd2, Hadha, Helz, Hic2, Hif1a, Hint2, Hipk2, Hjurp, Hmox1, Hnrnpa3, Hnrnpul1, Hoxd4, Hps1, Hs6st1, Hsp90b1, Hspa5, Hspb8, Hspe1, Hsph1, Hyal2, Iars2, Icmt, Idh3a, Igsf8, Il10rb,
Ildr1, Inafm2, Ints1, Ipo9, Iqank1, Iqcf5, Iqgap1, Itga5, Itm2b, Itpk1, Itpripl2, Jcad, Jup, Kcng2, Kcnn4, Kdg4, Kdm1a, Kel, Mpp1, Klf15, Klhdc3, Klhl25, Klk5, Klk7, Kmt2a,
Kmt2b, Kmt2d, Kmt2e, Krabd3, Krt8, Krtcap2, L1cam, Lama3, Lama5, Lamb1, Lamc2, Lamtor2, Lamtor4, Lap3, Laptm5, Ldhd, Leprotl1, Letm1, Lgals1, Lhfpl2, Lig1, Lman1, Lman2, Lmna, LOC728743, Lonp1,
Lpcat1, Lrp10, Lrp2, Lrrc27, Lrrfip1, Lsr, Luc7l3, Lurap1l, Macroh2a1, Malsu1, Man2a1, Manf, Map3k4, Mark2, Maz, Mbd1, Mcm5, Mcoln1, Med12, Med13l, Med30, Mfhas1, Mgat4b, Mia3, Mipep,
Mki67, Mlec, Mllt6, Mphosph8, Mpp7, Mroh1, Mrpl23, Mrpl38, Mrpl52, Mrps16, Mrps35, Mrps5, Msh2, Msl1, Msn, Msx2, Mtcl1, Mtdh, Mtf1, Mtfp1, Mtln, Mtmr4, Mtss2, Mtus2, Muc1,
Mvk, Mvp, Myh10, Myh9, Myo1e, Naa38, Nbas, Ncapd2, Ncln, Ncoa2, Ncor1, Ndufa1, Ndufa13, Ndufa2, Ndufb1, Ndufb2, Ndufb4, Ndufb9, Ndufc2, Ndufs2, Ndufs4, Ndufv1, Nek6, Nherf1, Nhsl3,
Nkd2, Nktr, Nol6, Ntrk1, Nuak1, Nynrin, Ooep, Opn1sw, Osgin1, P4hb, Pacsin2, Pak4, Palld, Pank4, Pard3, Parp6, Pcdh1, Pcgf3, Pcif1, Pcnx3, Pcsk7, Pcyox1, Pdcd11, Pdcd4, Pdgfa,
Pdia4, Pdia6, Pdlim4, Pdzk1, Pea15a, Pelp1, Pex13, Pgd, Ggt1, Pgm1, Pgp, Phf12, Phf23, Phlpp2, Pianp, Pick1, Pigq, Pik3cd, Pik3r2, Pkd2l1, Pkm, Pla2g2f, Pla2g6, Plb1, Plbd2,
Plec, Plekhb2, Plekhh1, Plet1, Plod3, Plpp2, Plpp6, Pltp, Plxnb2, Pmvk, Pnkd, Pnma5, Pnrc2, Pofut1, Pofut2, Polg, Ppdpf, Ppib, Ppm1g, Ppp1r11, Ppp1r18, Ppp1r1a, Ppp2r1b, Ppp2r5d, Ppp5c,
Ppt1, Prdm6, Mbp, Prkaca, Prkcsh, Prkcz, Prpf8, Prrc1, Prss8, Psmb9, Psme2, Psmg4, Pspc1, Ptgfrn, Ptms, Ptpn23, Ptprf, Ptprk, Ptprn, Pus1, Pxn, Tns1, Pygb, Qdpr, Rab11fip4,
Rab17, Rabl6, Rad51d, Raf1, Rai14, Ralb, Rbm10, Rdh11, Rdx, Reep5, Rere, Retsat, Rfx4, Rgp1, Rgs14, Rhbdf2, Rhou, Rin3, Rnasel, Rnd3, Rnf128, Rnf130, Rpl22l1, Rpn1, Rpp25l,
Rps6kl1, Rrbp1, Ryk, Safb2, Scarb1, Sccpdh, Scrib, Scrn1, Sdcbp2, Sdf2l1, Sdha, Sdhaf4, Sec24c, Sec61a1, Sec61b, Sec61g, Selenoh, Selenom, Septin11, Septin6, Serinc2, Sf3a1, Sf3b2, Sfmbt2, Sfswap,
Sft2d2, Sfxn3, Sgms1, Sgsh, Sh3bgrl3, Sh3bp1, Sh3bp5, Sh3tc2, Shc1, Shisa5, Shroom3, Sipa1l2, Sirpa, Sirt3, Slc12a9, Slc16a1, Slc16a11, Slc20a1, Slc22a23, Slc22a4, Slc22a5, Slc25a13, Slc27a4, Slc29a1, Slc2a1,
Slc30a5, Slc31a2, Slc35e4, Slc37a2, Slc38a4, Slc39a14, Slc39a7, Slc43a2, Slc45a4, Slc4a7, Rft1, Slc68a1, Slc6a8, Slc7a6, Slirp, Slx4, Smarcd1, Smim11, Smim12, Smim14, Smim8, Smurf1, Snrnp200, Snrnp48, Snx8,
Soat1, Sod2, Sohlh2, Sox2, Sparc, Spart, Specc1, Spen, Sphk2, Spice1, Spint1, Sptbn1, Add1, Srek1ip1, Sri, Srpra, Srrt, Srxn1, Ssbp3, Ssrp1, St14, St6galnac2, St6galnac4, St6galnac6, Stard10,
Stard7, Ston1, Strip1, Surf4, Svbp, Swap70, Syde1, Syvn1, Tagln2, Tap2, Tars2, Tbc1d7, Me1, Tcf20, Tcn2, Tcof1, Tdg, Tet2, Tfap2a, Tfeb, Tfip11, Tinagl1, Tjp2, Tle3, Tln1,
Tmc6, Tmem139, Tmem147, Tmem171, Tmem179b, Tmem205, Tmem213, Tmem218, Tmem234, Tmem256, Tmem259, Tmem37, Tmem82, Tmem94, Tmprss2, Tnip1, Tnrc18, Tns3, Tom1l2, TP53BP2, Tpp1, Tpsg1, Tpst2, Trappc6a, Trim8,
Trmt1, Trp53i11, Tsc1, Tsc22d4, Tspan3, Tspan8, Tspo, Ttc39c, Ttc5, Ttll12, Ttll7, Tubb2a, Tubb4a, Txndc5, Txnrd1, Tyro3, Ubac1, Ubap2l, Ubr1, Ubr2, Ubr4, Ubxn4, Ugdh, Ugp2, Uqcc2,
Uqcr11, Usf2, Usp11, Usp24, Vars1, Vps11, Vps13c, Vps13d, Vps36, Vps37c, Vps52, Wasf2, Wbp1l, Wdr1, Wdr62, Whamm, Whrn, Wnt7b, Wscd2, Xab2, Xbp1, XNDC1N, Ybx2, Zbtb17, Zc3h13,
Zc3h3, Zcchc8, Zfhx3, Zfp574, Zfp592, Zfyve26, Zmym6, ZNF205, Zswim7, Zswim8, Zyx
